Organism: Mus musculus
Source: Enrichr library RNAseq Automatic GEO Signatures Mouse
Set type: genes differentially expressed between conditions of a GEO RNA-seq study

Up-regulated or higher (250):
Ube2a, Smad2, Oosp1, Mcm6, Uqcrfs1, Ppm1g, Ak6, Fgd1, Akirin2, Fam204a, Mcrs1, Trafd1, Zkscan14, Acsl3, Idi1, Prps1, Pwp1, Tmed2, Mcoln2, Serpinb6b, Me2, Cerkl, Ier2, Siral2, Wbp11,
Ddx24, Arhgap19, Cby1, Hk2, Ifi27, Fam3c, Gypc, 1110059G10Rik, Nfil3, Lgals3bp, Evi2a, Zfp1009, Rnf103, Hpcal1, Rnf213, Sde2, Syap1, Rabl3, Ammecr1l, Atp6ap2, Eola1, Rpl4, D16Ertd472e, Taf11, Arfgap3,
Crbn, Rara, Pabpc1, Anp32e, Rhbdf1, Thap1, Sytl3, Oas1a, Oasl2, Tmem86a, Elp5, Pabir1, Arhgef12, Jak1, Slc35b2, Zfp119b, Gmpr2, Sdc3, Gm12630, Gm10053, Rsph3a, Ighv5-9-1, Pole, Gvin2, Hdac11,
Hsf5, Mx2, Hnrnpa1, Tigd2, Atp6v1g1, Snx4, Sh3bp5, Gm13370, Rabgef1, Plcxd2, Nsa2, Dnaja2, Tmem167b, Mgme1, Mrps28, Abcg1, Derl1, Gmfg, Timm8a1, Tomm7, Sertad1, Hnrnph2, H2-Q6, Cd36, Mx1,
Fyn, Pias1, Abca1, Tmem64, Phlpp1, H2-Eb2, Yrdc, AC132444.4, Atp6v0a1, Amigo2, Nxn, Il9r, H1f2, Adar, Gm20604, Fen1, Lsm4, Prrg4, Atp6v1c1, Zfp507, Atg101, H2ac25, Sf3b2, Ralgds, Eif4b,
Manea, Gmppb, Rpl3, Gm2810, Ubald2, Prdm1, Rilpl2, Ydjc, Uck2, Kif3b, Sp110-ps2, Ctdp1, Rnf138, STRA13, Irf7, Gm12481, Alas1, Trim30c, Ifit3, Tcp1, Klhl36, Psmg4, Utp4, Tars1, Gm9845,
Xtbd1, Ctsl, Cyb5d1, Ddx19b, Mpc1, Hipk3, Rnf7, Rab19, AC132444.2, Arrdc3, Ppp2r3c, Ccdc134, Il3ra, H2-Eb1, Ifngr1, E2f5, H2-M3, Phf11a, Cybb, Itprid2, Lpcat1, Rnf26, Pcgf5, H3f3a, Gm12902,
Mapkapk2, Gm9892, Tmed10, Marchf3, Erich2, Srrd, Supt6, Lars1, Lamtor1, Saraf, Wdr38, Oas2, Pdcl, Gbp10, Grip2, Lipo3, Rdx, Usp25, Twsg1, Tmed5, Heatr3, Eef1a1, Eif4a3, BC005624, Nhp2,
Kif21b, Gvin1, Gm10240, 1110004F10Rik, AC133103.6, Rnf34, Nbn, Nlrc5, Med7, Wdr73, Necap1, Pum2, Srsf3-ps, Irak1bp1, Lats2, Ece1, Map3k13, Park7, Rrn3, Npm1, Slu7, Gm27029, Lyrm4, P2ry14, Adnp2,
Pelo, Tdg, Fbxo38, Ifi27l2a, Mrps23, Dph3, Itgb3, Rtp4, Plekhf2, Magoh, Hbs1l, Amz2, Flvcr1, Snw1, Mtap, Tspan14, Zfp781b, Chmp1b, Fchsd1, Vmp1, Vwc2, Asf1b, Ppm1a, Ptges3l, Stox2

Down-regulated or lower (250):
Klhdc2, Acp2, Trim43c, Msto1, Tmem80, GM10040, Tmem143, Kcnh7, Rbmx, Rspry1, A330017A19Rik, Sema3e, Or51ab3, Clec2g, Echs1, Gtf2h4, Tmed3, Diras2, Gm20708, Tulp3, Invs, Gsn, Gm10693, BC025920, Gpr146,
Smug1, Il18r1, Zfp799, Parp11, Lrba, Taf9, Pgls, Kcnj13, Pyroxd1, Ccdc163, Il4i1, Gm7707, Mrpl49, Ano4, Lins1, Pgbd1, Rogdi, Cdk7, G430049J08Rik, Wdpcp, Rxfp1, Slitrk4, Ajuba, Lrig2, Mindy1,
Hycc1, Slamf1, Gm20939, Mast1, Zfp574, Clcf1, Rbm4b, Swsap1, Pdzd11, Mllt6, Tlr9, Alpl, Tmem184c, RP23-355I5.2, Tnpo2, Zfp84, Rab23, Gprasp1, Ppa2, Glrx, Pirb, Gstp-ps, Ank3, Tmem181b-ps, Trmt1l,
Dele1, Nme6, Galnt10, Man2b1, Prkcz2, Susd3, Tmigd3, Ugdh, Ccnj, Vps13b, Wdr19, Mpv17l, Kmt5b, Chid1, Dcaf6, Sqle, Uggt1, Usp54, Stard5, Pdzd4, Adora3, Itgal, Prob1, Gm6710, 9930111J21Rik1,
GM10038, Pdlim2, Ppm1e, Wnk3, Stra6l, Ubl4a, Strada, Appl2, Tmcc2, Crybg2, Zdhhc24, Pcnx3, Aqp11, Aplp2, Slc31a2, Sh2d4a, Zmat4, Nuak2, Dph5, Chrna1, Rps6-ps3, Pira1, Or11a2-ps1, Zfp599, Muc3a,
Gm8250, Zhx3, Gm4707, Spopl, Oprm1, Havcr1, Gm11800, Hmga2, Uckl1, Qsox1, Gm16305, Ipo8, Imp4, Pcdhgb4, Hsd11b1, Wdr11, Slc5a3, Napepld, Dnmbp, Cep128, Gm16353, Igkv2-107, Zfp385a, Galnt4, Zfp280b,
Lsm11, Tstd2, Mtrfr, Vapb, Ap2m1, Mss51, Dgkq, Pou2af3, Exoc4, Zfp780b, Gm26528, Cd320, Mpi, Gm13543, Pla2g7, Gm10163, Aig1, Ftsj1, S100a7a, Pcolce, Zfp3, Aifm2, Khdrbs2, Mon1b, Fastk,
Arhgef15, Npr2, Zfp87, Polr3g, Zfp46, Gtf3c2, Dctn1, Bfsp2, 1700028B04Rik, Kbtbd8, Tars2, Gusb, Snapc3, Fto, Tubg2, Fktn, 1700028K03Rik, Rad9b, Brd7, Rbm6, Kcnq3, Rbm12b2, Zfp637, Gm17655, Blmh,
Mars2, Tnfrsf13c, Sft2d3, Lyrm1, Hivep3, Jmjd4, Abhd12b, Gm5446, Slc9a9, Kdelr2, Gm16464, AU022252, Gm16503, Zfc3h1, Gm13331, Lurap1, Slc35b4, Tm9sf1, E130308A19Rik, Zfp142, Elf5, Zfp974, Itfg2, Nxpe4, Xpnpep2,
Mlh3, Dynlt1c, Pigc, Wdr31, Tamm41, Dennd11, Sgms2, Lmf1, Zfp74, Fam3a, Pofut4, Sfxn5, Stox1, Zfp329, Atp8b4, Gm10401, Nrip3, LTO1, Zfp266, Gm9923, Rad51c, Zxdc, Lman1, Tead2, Plagl2

Gene list: Marginal Zone Helper Cholesterol GSE71699 1
Study: GSE71699
